Set: ADORA1
Species: Homo sapiens
Database: Harmonizome dataset LINCS L1000 CMAP CRISPR Knockout Consensus Signatures
Description: adenosine A1 receptor. The protein encoded by this gene is an adenosine receptor that belongs to the G-protein coupled receptor 1 family. There are 3 types of adenosine receptors, each with a specific pattern of ligand binding and tissue distribution, and together they regulate a diverse set of physiologic functions. The type A1 receptors inhibit adenylyl cyclase, and play a role in the fertilization process. Animal studies also suggest a role for A1 receptors in kidney function and ethanol intoxication. Transcript variants with alternative splicing in the 5' UTR have been found for this gene. [provided by RefSeq, Jul 2008] (NCBI Entrez Gene Database, 134)
Link: https://ncbi.nlm.nih.gov/gene/134
Set type: gene perturbation
Association: gene-gene associations by differential expression of gene A following perturbation of gene B
Measurement: gene expression by L1000 assay

Increased expression (250):
S100A8, LCN2, S100A9, S100P, HOPX, CXCL8, TSPAN8, TFF1, LYN, GPX2, TCN1, TM4SF1, S100A11, AQP3, FABP5, AHNAK2, CEACAM6, ALDH3A1, CD14, CEACAM5, RARRES1, CXCL1, AGR2, LTF, ECM1,
CD320, CXCL5, HMGCS1, APOD, SERPINB2, AHR, NR2F1, DCN, ELF3, MUC5B, SSBP2, SERPINB5, TRIM16, CXCL3, ALDH1A3, SERPINB1, PIR, TSPAN1, SLPI, SERPINF1, LAT2, MLPH, CRYAB, RBPMS, SRPX2,
SERPINB6, ALDH1A1, CD163, LAMB1, KLK11, PITX1, MAP7, FCGBP, IFITM3, SFRP4, MMP7, BIN1, PLA2G2A, PDZK1IP1, MB, CRK, POLDIP2, ADGRG2, GPRC5A, TSPO, KYNU, CLTB, LMCD1, MVP, IGFBP6,
TNNC1, INAVA, SCG5, FCGR2A, SPRY1, HS2ST1, NRCAM, SLC44A4, CFB, IL1RN, SLC39A8, FXYD3, REG1A, CREB3L1, TDO2, ALOX5AP, LAMA2, CYP1B1, QPCT, CCR1, KLK10, SERPINE2, AKR1B10, PERP, IFIT1,
DDX11, TRIM29, MX1, IFIT3, COL6A3, CSTA, LGR5, IFITM1, ZNF185, TIMP4, MX2, TNFSF13, HSPB1, TMPRSS4, PDLIM3, CX3CR1, TUBA4A, BMP4, HMOX1, TYROBP, FGFBP1, CYP1A1, S100A2, SLC7A11, CNTN1,
CYB5A, TNFAIP2, GCNT3, YBX3, C5AR1, ZMAT3, BCL3, TXN, CTSD, MEOX2, MGP, NSG1, GSTA4, KLF5, C1QB, TENT5A, PHLDA2, RTN2, KCND3, STUB1, MXRA5, KLHL41, KRT13, ZNF706, FCER1G,
TGFBI, BHLHE41, MS4A4A, LYZ, CCL20, NID2, NEBL, CKM, MMP1, TNFSF10, ABCA8, CYTL1, OLFML1, SLC4A4, MBL2, TCTA, PLAAT3, MS4A6A, SMPX, RNF19B, ISLR, DACH1, LPAR6, RELN, EHF,
SPRY2, MMP10, GATA6, MPDZ, ITGAM, PFKFB3, ITGB2, IFI27, NAV3, VSIG4, LYPD3, OSR2, DES, LY6D, MARCKSL1, PSCA, UBE2L6, PLAT, TPPP3, TCIRG1, LGALS1, THBS4, NEFH, DAPK1, FILIP1L,
MICAL1, MSRB2, MLLT3, DNAJC12, HCLS1, KCNN2, INSM1, MKNK1, PLBD1, STS, MTMR11, TRIP6, RGL1, TMEM176B, EFHD2, CDKN1A, PRUNE2, ABLIM1, TFF3, SFN, SRPX, CXCL2, EPB41L1, CFH, EGFL6,
LGALS9, HSD11B1, PYCARD, GNAI1, SCEL, CST1, COL16A1, ROBO1, TTN, TRAPPC6A, TOX3, CALB1, AMH, CYBA, CD99, MALL, DHRS9, CRABP2, PMP22, PSMB8, SORBS1, RCAN2, HOXB2, SPON2, ELK3

Decreased expression (250):
CA2 SIRT3 DNAJA3 IGFBP5 CXCL13 HERPUD1 HELLS FIS1 TMT1A ALDH5A1 SLC26A2 BTG3 CD40 NCOA3 SFRP1 BCL11A EIF5A MRTFB CREB3L2 TAL1 EFHD1 PRDX2 JCHAIN TBL1XR1 ORM1
SLC16A1 APOB CX3CL1 PDGFC HHEX AHSG ARG1 HAL ALB NEMP1 CKS2 ARL6IP1 UBE2E3 HAT1 RBM34 APOC3 KIF14 ARNT2 FABP1 CHKB STC2 APOH FKBP5 RACGAP1 CANX
FUBP1 CASP2 IARS2 CDC42 CPB2 FGFR2 CPOX DLX5 ATAD2 ZBTB16 SLC30A1 CKS1B AIM2 MS4A3 SLC4A1 MYBL1 PTGER3 APOA2 FAM3C IL27RA RFC5 HAPLN1 RCN2 ST6GAL1 CIAO3
MAOB ENPP2 PRIM1 IL17RB CLC HNRNPA3 SLC26A3 HLA-DOB SERPINC1 SRSF1 RUFY3 RRM2 ST13 OSBPL11 NUSAP1 ZBTB18 CCNB1 MYH10 ERGIC2 RHOB DNASE1L3 BEX1 SNX5 CCDC47 LANCL1
CXCL9 SHTN1 ASPM GLUD2 EREG HMGCS2 PAH CHN1 NUCKS1 NAB2 HILPDA YIPF6 MKI67 CAMK2N1 FOXK2 ODC1 PDE2A RBBP8 TAF15 PUM2 MAPK1 RXYLT1 SEC14L1 MT1E SYCP2
TMEM106B HOXC10 MARCHF8 COX7A2L PCK1 CD200 NUP37 SEPHS1 PAX5 CHI3L2 SRP9 RBBP4 STAT3 MAT2B MAN2A1 PRKRA RBM38 EPB42 TFDP1 UGT2B28 EXOSC4 ITIH2 KCNG1 PFN2 NEK2
WEE1 CLDND1 LDAH ACSM3 CENPF SERPINF2 CCNA2 ALAS2 SOX17 PADI2 PCLO EIF4G1 SLC24A3 DCXR PCCB OXCT1 USP1 TCFL5 DLGAP5 SLBP RFC4 SLC39A14 EIF2S3 LEPROT NETO2
OLFM1 PURA CIT CCK RIPOR2 FBXO5 TNS1 HADHB PPP3CB RPA3 ABAT PTGES3 NAA15 SH3YL1 TIMELESS ALCAM KNTC1 SMC2 TNFSF13B F2 EIF2AK2 HLTF PAFAH1B1 DCUN1D1 PHKA2
WDR45B CBX1 HNRNPL FANCI SHLD2 HLA-DQA1 SEH1L CEP350 SLC22A5 HADHA BANK1 TMEM243 HMBS GLUD1 PAK2 TARDBP CSE1L PSMC3 SPEN CDKN1B ARHGEF4 TPX2 APOA1 NDC80 HPN
ADIPOR2 TGFBR2 PSRC1 COL4A3 LIG1 TESK1 ZNF395 ECI2 SLC38A1 ALDH18A1 SLC38A2 ITGAE LGALS2 ARL5A THAP9-AS1 SELL PIAS1 KIF11 STARD7 SNX4 F5 NCAPH TFR2 EEF1E1 ADK
